Organism: Homo sapiens
Source: Enrichr library LINCS L1000 Chem Pert
Set type: genes differentially expressed after treatment with a drug or compound
Resource: https://clue.io/

Up-regulated or higher (71):
APOD, ARL2BP, ARID4A, ASAP2, DMWD, ATP2B1, ASAP3, CADM3, ANO10, MARS1, KIAA0753, HNRNPA3, CMAS, HTRA1, TAF1D, CD33, JUN, TCERG1, ARL6IP1, IGFBP2, LSM14A, RAB27A, PHKB, ASH1L, ALOX5AP,
CDKN2D, LOC100507009, CYP3A43, APOC4, ERG, EXT1, CLCA2, NPHP4, AGER, ASGR2, BBS4, PREPL, CYP51A1, NPEPL1, CCDC92, PTPN22, DDB2, IGFBP1, CCHCR1, LILRB3, ZKSCAN5, ST8SIA3, ARIH1, SLC14A2, IFNA2,
CHMP3, DERA, CASP1, PDIA6, ATXN2L, CANX, CLEC4M, WASHC3, BRD3OS, APOE, CTSL, NOSIP, PRG4, ITFG1, YIPF1, BRCA2, TACC2, CDK5RAP3, NRIP1, ANKRA2, VAPB

Down-regulated or lower (89):
- CAPRIN1 (cell cycle associated protein 1)
- EID1 (EP300 interacting inhibitor of differentiation 1)
- ECEL1 (endothelin converting enzyme like 1)
- PPFIBP2 (PPFIB scaffold protein 2)
- PSMD10 (proteasome 26S subunit, non-ATPase 10)
- AGPAT3 (1-acylglycerol-3-phosphate O-acyltransferase 3)
- OGFRL1 (opioid growth factor receptor like 1)
- FGF18 (fibroblast growth factor 18)
- CD84 (CD84 molecule)
- AMZ2 (archaelysin family metallopeptidase 2)
- GPR25 (G protein-coupled receptor 25)
- DAXX (death domain associated protein)
- CHIC2 (cysteine rich hydrophobic domain 2)
- OXCT1 (3-oxoacid CoA-transferase 1)
- ANKRD27 (ankyrin repeat domain 27)
- CAPNS1 (calpain small subunit 1)
- KCNS3 (potassium voltage-gated channel modifier subfamily S member 3)
- FCER1G (Fc epsilon receptor Ig)
- LSR (lipolysis stimulated lipoprotein receptor)
- INSL6 (insulin like 6)
- CFAP74 (cilia and flagella associated protein 74)
- COCH (cochlin)
- ARHGDIB (Rho GDP dissociation inhibitor beta)
- HEMK1 (HemK methyltransferase 1, mitochondrial release factors N(5)-glutamine)
- ABI2 (abl interactor 2)
- ARL3 (ARF like GTPase 3)
- FMO2 (flavin containing dimethylaniline monoxygenase 2)
- POU3F2 (POU class 3 homeobox 2)
- PSME2 (proteasome activator subunit 2)
- DEFB1 (defensin beta 1)
- RMC1 (regulator of MON1-CCZ1)
- ASB1 (ankyrin repeat and SOCS box containing 1)
- HAVCR1 (hepatitis A virus cellular receptor 1)
- BLOC1S1 (biogenesis of lysosomal organelles complex 1 subunit 1)
- STAT5B (signal transducer and activator of transcription 5B)
- RPN1 (ribophorin I)
- CDK10 (cyclin dependent kinase 10)
- MDN1 (midasin AAA ATPase 1)
- ASGR1 (asialoglycoprotein receptor 1)
- KDM4C (lysine demethylase 4C)
- TUBB6 (tubulin beta 6 class V)
- CDC42 (cell division cycle 42)
- EPHB1 (EPH receptor B1)
- BTN3A1 (butyrophilin subfamily 3 member A1)
- CENPA (centromere protein A)
- DHRS2 (dehydrogenase/reductase 2)
- AKAP6 (A-kinase anchoring protein 6)
- RRN3 (RNA polymerase I transcription factor RRN3)
- INO80B (INO80 complex subunit B)
- RECK (reversion inducing cysteine rich protein with kazal motifs)
- RNF34 (ring finger protein 34)
- TEAD3 (TEA domain transcription factor 3)
- MYL9 (myosin light chain 9)
- CCDC30 (coiled-coil domain containing 30)
- DENR (density regulated re-initiation and release factor)
- DKFZP434A062 (uncharacterized LOC26102)
- TAPBPL (TAP binding protein like)
- DTNA (dystrobrevin alpha)
- DNASE2 (deoxyribonuclease 2, lysosomal)
- AP2S1 (adaptor related protein complex 2 subunit sigma 1)
- DPF2 (double PHD fingers 2)
- DEGS1 (delta 4-desaturase, sphingolipid 1)
- ATN1 (atrophin 1)
- INVS (inversin)
- TIMM17B (translocase of inner mitochondrial membrane 17B)
- NFKBIA (NFKB inhibitor alpha)
- HESX1 (HESX homeobox 1)
- SEC61A2 (SEC61 translocon subunit alpha 2)
- NTRK2 (neurotrophic receptor tyrosine kinase 2)
- TADA3 (transcriptional adaptor 3)
- ALDH9A1 (aldehyde dehydrogenase 9 family member A1)
- GNRHR (gonadotropin releasing hormone receptor)
- CES3 (carboxylesterase 3)
- GATA3 (GATA binding protein 3)
- TDRD3 (tudor domain containing 3)
- KAZALD1 (Kazal type serine peptidase inhibitor domain 1)
- NUS1P3 (NUS1 pseudogene 3)
- HROB (homologous recombination factor with OB-fold)
- PSG3 (pregnancy specific beta-1-glycoprotein 3)
- ACO2 (aconitase 2)
- ACTB (actin beta)
- PGRMC1 (progesterone receptor membrane component 1)
- DUSP3 (dual specificity phosphatase 3)
- LINC01565 (long independently transcribed non-coding RNA 1565)
- AGRN (agrin)
- AGPAT4 (1-acylglycerol-3-phosphate O-acyltransferase 4)
- SERPINA6 (serpin family A member 6)
- CRB1 (crumbs cell polarity complex component 1)
- CD47 (CD47 molecule)

Set: CPC006 SNGM 6H-inhibitor bec hydrochloride-80.0
